Set: ABCA1
Organism: Homo sapiens
Source: Harmonizome dataset LINCS L1000 CMAP CRISPR Knockout Consensus Signatures
Set type: gene perturbation
Association: gene-gene associations by differential expression of gene A following perturbation of gene B
Measurement: gene expression by L1000 assay
ATP-binding cassette, sub-family A (ABC1), member 1. The membrane-associated protein encoded by this gene is a member of the superfamily of ATP-binding cassette (ABC) transporters. ABC proteins transport various molecules across extra- and intracellular membranes. ABC genes are divided into seven distinct subfamilies (ABC1, MDR/TAP, MRP, ALD, OABP, GCN20, White). This protein is a member of the ABC1 subfamily. Members of the ABC1 subfamily comprise the only major ABC subfamily found exclusively in multicellular eukaryotes. With cholesterol as its substrate, this protein functions as a cholesteral efflux pump in the cellular lipid removal pathway. Mutations in this gene have been associated with Tangier's disease and familial high-density lipoprotein deficiency. [provided by RefSeq, Jul 2008] (NCBI Entrez Gene Database, 19)
Link: https://ncbi.nlm.nih.gov/gene/19

Increased expression (249):
DNAJA3, SSBP2, HS2ST1, HOPX, SERPINE2, TACSTD2, S100A2, RPS4Y1, KRT5, KRT6A, SFN, GNAS, NR2F1, GGH, GJA1, S100A7, FABP5, FABP7, ADO, MAGEA3, DHRS2, LTF, SPRR1B, VCAM1, LOXL1,
CEACAM6, CXADR, SERPINB5, CEACAM5, PRKD3, MSMO1, COL5A2, CHAC1, PI3, ARID4A, KRT17, FGFR3, HMGCS1, C7, SPINK2, NUDT9, AQP3, CNR1, NRN1, GSTA4, TNFSF4, KDM5D, S100A8, CD69, SLPI,
KCNE4, PGD, CDC7, CD52, LYPD3, GBP1, AKR7A2, GANAB, ANOS1, CLDN10, KRT6B, PDIA3, AGT, LY6D, GATM, GAS1, TNFAIP2, TYRP1, S100A9, EIF1AY, CSRP3, RPN2, XYLT1, CPB1, KRT7,
KRT13, MMP10, RAD23B, STK10, RPA3, TYMS, S100P, SORD, PAN2, COL1A2, RCN2, COL3A1, HEY1, SERPINI1, CSTA, MPZL2, MAP7, PLXNC1, SPAG16, ASF1A, H2AZ1, SPTSSA, NBL1, TMEM165, KRT16,
KRT10, PLBD1, DCK, SUB1, MMP7, ID4, SPARC, SFTPC, PARP16, PSMD10, EGR2, BCAT1, GLRB, SPRR2B, CBR4, SPRR1A, TMEM45A, IMPA2, SRD5A1, BTBD3, KIF20A, TCF21, CPVL, PAK1, GALNT7,
HPGD, ACSS3, ARPP19, TMEM106B, NPR3, NTRK2, TMEM267, CASP8, CAPRIN1, CLEC7A, DDX11, IFITM3, MTCH2, CSPG5, SPINK5, PPID, PAX6, NUSAP1, IQGAP2, CHI3L1, FXYD3, FSTL1, AKR7A3, KAZN, RAB5IF,
PCNA, RHOBTB3, ITM2A, TSPAN12, DCN, SC5D, SLC15A2, ST6GALNAC5, FAM216A, GCA, ACP6, PDHX, HSDL2, PKP1, ZNF652, ABLIM1, ATP1B3, G3BP2, PPP3CA, TLE4, LAPTM4B, AFG2B, C1R, TNFAIP6, YTHDF1,
EIF4E, ARPC5, POLE2, PRELID3B, SET, CD59, ANXA5, COLEC11, SNRPB, TMEM158, ZFPM2, GINS1, ABCE1, LDHA, TRA2B, MEIS2, FAM120A, RBM34, AQP4, FBXO21, SEPTIN10, IFRD2, CCND2, DHFR, GPR37,
MB, BAALC, CARHSP1, PDGFC, CRISP3, FANCL, MRPS30, GLTP, ENO1, ADCY3, ABCC1, PLIN4, UQCRFS1, MAGI2, PCDH9, ALG8, SFTPD, IDI1, DPYSL3, IL13RA2, PGAM1, NRGN, NTS, PTPRN2, NEBL,
BMI1, SERPINB4, PPARG, SMCHD1, DSG3, C1RL, AIMP2, TIMP1, NXT1, MMP1, MOXD1, TSPAN8, GNAO1, SPG21, LRRC15, CHMP1B, CDC14B, GGPS1, RXYLT1, BGN, PXDN, SPRR3, PKIA, SUSD4

Decreased expression (250):
FIS1, XIC, HSPB1, AREG, HLA-DQA1, HSPA1A, NT5E, IFI27, BIK, PRG2, ISG15, TXLNA, VAMP8, TUBB2A, BTG2, STC1, GAS6, BLNK, POU2AF1, APOD, MT1X, PDCD4, P2RX5, IGFBP2, UCP2,
PRTN3, CTSZ, BTK, ALDH1A1, FAXDC2, BMP4, MX1, PLK1, MAOA, CFD, LGALS4, MGLL, NVL, IPO13, AKAP9, FAM50A, HSPA2, HOXC10, CAPG, LITAF, TPM2, PYCARD, FCGBP, MBL2, HERPUD1,
ZC3HAV1, XPO7, TCN1, MT1E, GRB7, EFHD1, GPNMB, LBH, HSD11B2, OXTR, RNASE1, AMIGO2, RGCC, GRAMD2B, MFAP5, MS4A3, CTBP2, CA12, ENTREP1, CHKB, CCL20, NCAM1, ENPP2, CD79A, TIMM22,
MATN2, AZU1, ARID1A, ZFHX3, JCHAIN, SIK1, AHNAK, ADAMDEC1, RAMP1, SHTN1, SULT1C2, PEG10, DKFZP586I1420, C14orf132, REG1A, UBE2L6, EEF1A2, LEFTY1, C3, PLXNA1, CLCA1, MYO1B, CRYBG3, RNASE2, CHRNA3,
CTSH, THBS1, LYN, ALOX5AP, OGA, CYBA, PHIP, FXYD2, CD74, NKG7, GPX3, AFF1, SFRP1, COPG1, ZNF395, CDH1, ERBB4, TNS1, ZBTB16, DLX5, PTPRE, ABCA1, TTC39A, ZNHIT1, GULP1,
L1CAM, IGFBP1, SLC31A2, SYNM, FXR1, COL4A2, MT1G, PLAUR, RUFY2, ARMCX2, PHACTR1, IL6R, RNASET2, SETBP1, PNMA8A, MITF, CST7, THBD, MINK1, RAB40B, MTUS1, HSPB8, MYOF, BTG1, TNFRSF17,
ANGPTL4, ARHGEF10, VNN1, CLTB, PDIA4, ADCY1, SULF1, CPM, ELANE, RGS5, PFN2, NAV2, WDR7, EPX, AGRN, IGSF1, PTGS2, DKK1, CYTH1, NDRG1, MLXIP, RRAD, CITED2, EPCAM, CRYAB,
CLDN8, STX4, ISG20, SLIT1, PXN, TACC2, MUC2, FBN2, SLC4A2, DENND1B, ZNF580, ESR1, MICAL1, CLEC3B, MAP7D1, SPINK4, DNAJB2, F5, UGT8, ITM2C, COX7A1, GLA, SPRED2, BCL2A1, REX1BD,
CES3, RAB38, SPOCK1, CREB3L2, IRF9, KRT81, INSR, MVP, SLC25A38, ANO1, KRT18, MX2, FHOD3, OLFM4, GREB1, SNRNP70, CTSG, GSE1, ZC3H12A, MDK, A2M, SMTN, OFD1, EXOSC4, IGFBP6,
VPS35L, ARPC1B, TENT5C, PROM1, NT5DC3, FTH1, PROCR, PFKFB3, OPHN1, STOM, KLK11, RNASE3, TAX1BP1, CAV1, TOB1, RGS10, CIAO2B, CLC, SDC3, KDELR1, LSM5, PLAU, PHLDA2, MIR22HG, PTGER3
